Perturbed factor: CDC2 (DataSet_03_039)
Species: Homo sapiens
Database: KnockTF
Method: differential expression after knockdown or knockout of a transcription factor or cofactor; direction is not given

Most changed genes, in the source's order (500):
IFI44L, CMPK2, SAMD9, IFIT3, TRIM22, PSMB8, IFI44, HERC5, OAS2, PSMB9, IFIT2, AGR3, RTP4, BST2, IFI27, LAMP3, TRANK1, IFIT1, UBE2L6, MX2, DDX60, SCUBE2, NMI, GIMAP2, FGF13,
XAF1, SHFL, PARP12, USP18, CRISP3, OAS1, BATF2, SP110, RSAD2, CEACAM6, S100P, GBP3, TNFSF10, NTN4, TAP1, ABCA12, GMPR, HMCN1, IFITM1, DDX60L, PARP9, MUCL1, ERRFI1, MX1, CSTA,
BAX, RIGI, BLNK, CALCR, IFIT5, DSCR8, OAS3, LGALS3BP, ARRDC3, SLC2A10, KLK11, NLRC5, OASL, ISG15, AKR1C3, STAT1, TFF3, CAV1, DTX3L, SGPP2, S100A2, CCDC83, KRT23, GALNT7, SH3BGRL,
ITM2A, ATP6V0A4, COXFA4L3, TRIM16, KRT6A, CEACAM5, UGDH, COL3A1, AGR2, TAP2, IL20, PLSCR1, ELAPOR1, SPRR1B, HLA-B, IFIH1, SELL, IFI35, HLA-C, CTSO, UBE2M, CA2, SP100, CAPN8, UBE2E2,
KLF4, PLAT, OPTN, PAPSS2, UGT2B15, ISG20, C6orf141, C14orf132, COL5A2, PARP14, VAV3, MACC1, CCL5, HAPLN1, RBM43, TMEM140, H4C8, IFI6, FAS, ARNT2, ADORA2B, HLA-A, OPHN1, CALML5, SULF1,
SAMHD1, CCR1, H2BC4, SLC7A11, PLCB4, FHL1, SLITRK6, CDH18, H2BC17, SLC39A7, HERC6, A1BG, STT3A, HNRNPA1, DLST, EIF2AK2, FAT1, IRF7, PKIA, CPE, ZNF251, SYBU, ZMAT1, PRRG1, PHGDH,
TAF1D, SASH1, IRF2, NFKBIZ, TIMP2, CYP1B1, CDC20, PRICKLE2, H2BC21, CALCOCO1, CALB2, RNF149, AP1S1, HLA-F, TYRP1, CDC6, HPDL, JSRP1, NRIP1, S100A14, TDRD7, KAT2B, BAK1, TRIM21, ASCL1,
MAP4K3, DPYD, GCHFR, MEIS1, TMEM123, TMEM87B, PXDN, HMGN5, MALL, IFITM3, RLN2, MAP2, PATL2, CHAC1, STIP1, PSAT1, EPRS1, MUC1, SOX2, TMEM150C, MAP3K14, VEGFC, SUCNR1, CYP4F11, ADA,
ARL15, OSGIN1, PNPT1, RAMP3, TGFB2, HCP5, EIF4EBP1, MND1, DBIL5P, TOP1, PKIB, CYFIP2, CSGALNACT1, RDX, CADPS2, SAT1, KCNE4, MYH10, NBPF4, MVP, FILIP1L, CAPN2, IFITM2, ATP6V1A, HLA-J,
FZD6, GPR87, CTRL, BACE2, SDCBP, AMIGO2, APOD, SPATA18, MCM5, SOX9, GPT2, SLC1A1, ZNFX1, GARS1, RBM14, H3C2, TLE2, DRAM1, NTHL1, S100A16, UBE2S, LOC100190986, RAP2C, PCDH10, CTSH,
ID2, CD320, ARMC5, TSHZ3, CT62, TRIB2, BMP5, GLCE, CHCHD6, REXO1, LYAR, RND3, KLF6, LOXL1, TRIM38, SNX8, COBL, H1-2, NUPR1, GABRP, GNL3L, YPEL3, PSENEN, ERC2, ABCA5,
COL4A6, PSPH, TFF1, VAT1L, LOC155060, CASP7, HECTD1, MATCAP1, PRAM1, GDF9, PFKM, TM4SF1, ADRA2A, PDE1A, MRPL11, NPHS2, CRISPLD1, CTSC, SCIN, ADAMTSL5, SNAPC2, DYNLRB2, SLC16A14, C3orf52, SERPINA1,
SAMD9L, PCP4, PDZD4, GBP1, SHMT2, DCP1B, TIMM50, BTN3A2, IGF1R, CLCN6, TGIF2, ISLR2, CENPV, MAT2A, WIPI1, CDT1, BNIP3L, ANXA1, BCL7C, RLF, TNNT1, RASSF1, UPK3A, PHOSPHO2, TCF15,
PSMC3, UBE2T, MATN3, MYO16, PCGF5, TMEM45A, GPI, SIGLEC15, AHR, ARMCX1, TOMM40, ELOVL7, RAD54B, FAHD1, SIGMAR1, ATP8B2, LGALS9, MGLL, HAUS7, SSC4D, HLA-G, CORO7, ECHDC3, PIR, ASNS,
RPL39L, CDCA7L, DHX9, SLC2A6, LIF, SLC16A1, CRLF3, ATPAF1, ADAR, MYL2, SGMS1, FAM13C, FOXI1, VTCN1, AP3D1, LENG8, PAK1IP1, TLR2, PLEKHF2, CXCL16, EPC2, MARK2, TPD52, MAST1, GOLPH3L,
STX17, ASPDH, SETBP1, C11orf96, RBBP5, GBP2, IGFBP3, SLC6A18, ANKRA2, TRIM69, KRT80, SYTL1, SPOCK1, APOL3, NUCB2, PIBF1, ST6GALNAC2, PYY2, SLC38A9, SLC12A7, MLKL, PITPNB, TTC39C, YARS1, ST3GAL5,
PABPN1, SERPINA3, CXCL10, SELENOM, AHCY, DUSP4, CCPG1, ZFYVE26, SNORA72, GRB14, PCBP3, RIT1, THOP1, NINL, LDHD, ATAD2, TSPYL2, SLC22A15, ERBB4, ZDHHC23, ANKRD11, PCK2, CENPM, HSD17B11, ARSF,
IFRD2, ZBTB41, EDEM3, PGBD5, FANCI, SETD1A, ACYP1, MEGF6, PIP5K1A, CPNE9, NHSL2, CHCHD10, LXN, ELK3, C21orf91, LSM2, HINT3, HBBP1, LRIT1, THOC6, H2AC6, COL9A3, RELT, RAB30, PDZK1,
RFC2, JMY, ANKRD36B, PRIM2, ATRX, ISYNA1, HSH2D, LOC283335, CD59, AIF1L, ZDHHC1, IDH2, PPFIA3, MUC16, TRPC1, NAT1, SEMA6C, GALK1, NR1D2, ITGAV, KIF22, ACTR3C, AHRR, ADGRL4, VWA5A,
OFD1, ARSG, ANKRD13B, ECSIT, XRN1, PPIL4, SMC3, MOCS3, EGR3, HMGA1, PLS1, ADCY6, APOE, MTRR, CDKN1A, ADGRF4, MYD88, NT5M, HS3ST3A1, FAM110C, HLA-DMA, LIPA, FOXB1, EMD, SYF2
